# BC-11-LL59_0.01uM

Organism: Homo sapiens
Source: Harmonizome dataset NIBR DRUG-seq U2OS MoA Box Gene Expression Profiles
Set type: drug perturbation
Association: gene-drug perturbation associations by differential expression of gene following drug perturbation
Measurement: gene expression by RNA-seq

Dose=0.01uM, Riluzole, Glutamate Release Inhibitors;K(V)4.3 Channel Blockers;Cystine Glutamate Transporter Inducer;Sodium Channel Blockers targeting SCN5A, SLC1A1, SLC1A3, SLC7A11, KCND3 (Novartis, 5070)

Increased expression (5):
- PPDPF (pancreatic progenitor cell differentiation and proliferation factor)
- KLRC3 (killer cell lectin like receptor C3)
- IL1A (interleukin 1 alpha)
- CMTM6 (CKLF like MARVEL transmembrane domain containing 6)
- ADAMTS1 (ADAM metallopeptidase with thrombospondin type 1 motif 1)

Decreased expression (384):
NME3, DDX54, WDR13, SUPT6H, SMDT1, CHST10, CHPF, KIF1C, SLC66A2, RCC1, PITPNM1, MIEF2, RALY, BSG, ETFB, UBTD1, FDX2, PPIE, C6orf89, CHCHD5, MAD2L2, SMARCD2, HRAS, FUOM, ENTPD6,
FLNC, OBSL1, SLC25A26, CLUH, SGTA, SSBP4, SEC16A, SRSF9, CCDC32, C1orf122, TRAF4, GPAT4, DGKZ, CDPF1, UCK1, GDI1, TARBP2, WNT11, TTYH3, NDFIP1, LMCD1, BMERB1, IGBP1, GNB2, SAFB,
EXOSC5, ACOD1, MRPL37, PDZD2, PRMT1, HNRNPM, AAMP, HMOX2, ABHD14A-ACY1, KAT5, TXNRD1, CHMP1A, RNF145, NUDT22, HNRNPAB, HMCES, AGTRAP, YBX1, EVI5L, KBTBD4, NECTIN2, SELENON, NCOA5, NNMT, EIF1,
ADCK5, INPP5K, RPN1, BIRC5, SDF2L1, WRNIP1, MARCKSL1, MEA1, NIPSNAP1, LAMTOR4, MDH2, NAGLU, EIF5AL1, TUSC2, LINC02762, TSSC4, EDARADD, NME1-NME2, UPK3BL1, SRRM5, IFRD2, PGAM5, STK11, WBP2, C1orf35,
PPT2, PSMD13, CTNND1, KCTD10, LOXL1, SNX17, ELAVL1, BLOC1S1, AKT2, ASH1L, TUBB6, GPX4, SF3B3, NUTF2, VPS72, MOB2, ATF4, BCL11A, TSEN34, MON1B, MRPS18A, PRMT5, ENO1, GSN, NADSYN1,
COPZ2, MFAP2, TMEM141, TMEM219, MCAT, ERV3-1, ARL6IP1, RCC1L, TMBIM1, GRINA, ARPC4-TTLL3, MFSD12, ARPC3, HSD17B1, PPM1G, SMARCD1, MLST8, HAX1, PNPO, TNFRSF12A, DHCR24, PEA15, NES, INTS11, SLC1A4,
ESYT1, APBB1, AKR7A2, RHOC, GINS2, CCNQ, DCBLD1, APEH, MUL1, COX8A, PEBP1, MRPL49, SPPL2A, MIF4GD, CENPX, USP25, BCKDHA, CISD3, ZNF771, POTEF, CLIP3, MEPCE, SELENOO, CLPP, GABARAP,
COMMD9, JPT1, SERF2, PEX14, BCL7C, PHF23, LRSAM1, STK25, COMMD4, OPA3, DAPK3, CKAP5, YBX3, UROS, COLGALT1, DYRK4, SERPINH1, SH3GLB1, ANTKMT, MED22, RAVER1, CEP76, SMIM10L1, KIAA0319L, CARHSP1,
FBXO7, LENG1, RPSA, ACADVL, SCO2, SLC25A1, CXorf38, HRNR, SELENOH, CALM3, SPARC, TRNP1, IDS, UQCC2, CANT1, EIF4H, CTU1, DHRS2, YIPF1, S100A2, PHLDA3, SELENOM, SNRPC, TMEM39B, PABPC4,
STUB1, PNMA6A, COX7A2, RAB11FIP5, ARF6, AP1G2, URGCP-MRPS24, OXLD1, GPX1, MED10, APBA3, BCL2L12, GNAI2, LMAN2L, UBXN6, ATP13A2, TPI1, ARCN1, CLPTM1, GPT2, MRPL13, AKR1B1, PDAP1, NT5DC2, MRPL30,
FAM177A1, ATP5MC2, SCAMP2, GALK1, RRP12, MZT2B, PPP2R1A, MYDGF, TAOK2, ATP6AP1, MYEOV, MRTO4, MDFI, ADGRB2, CCT8, CTSB, PLK1, NDUFB9, PPP6R2, CCNF, TMUB1, SAC3D1, ZDHHC12, SDF4, OAZ1,
SRPRB, MRPS2, TUFM, PTPN18, PYCR1, LAGE3, USP39, SSBP3, L3MBTL2, COX6B1, PI4KB, POLGARF, TK1, HR, FAM89B, MON1A, ATP6V1F, SCAND1, NOC4L, ZNF749, DPM3, SPG21, CD81, MRPL10, EFEMP2,
ZNF358, MFHAS1, UQCC3, FIS1, ARF5, NPM3, RHBDD3, CDK4, PDIA4, CDC25B, XTBD1, SUPT5H, PHC2, MVK, PPP2R5B, RPS19, PAF1, ANAPC11, GATB, BCKDK, ZFPL1, MUSK, RPL4, PSORS1C1, ERH,
CLPTM1L, PKIG, EEF2, ZNF687, RTF2, HCFC1R1, MZT2A, STEAP3, MAGED2, CAPZB, MCM7, TMEM238, NPRL3, B3GAT3, NDUFS6, GUK1, DCTN2, MLF2, EIF4EBP1, TROAP, ECHS1, SHMT2, VKORC1, DDX49, HILPDA,
COX5B, COA3, RPP40, CENPM, RPS19BP1, METTL2A, RNF20, LY6E, RNASET2, VEGFB, VPS25, EMC10, UBL3, UBL7, RPS5, DDI2, CACNB3, GIPC1, MAGED1, JPT2, DCTD, NLRP2B, RAD54L, SURF1, RMI2,
COPRS, KLHDC3, DDX51, GNA12, RFWD3, NELFB, WNT6, TEAD2, STARD10

Link: https://pubchem.ncbi.nlm.nih.gov/compound/5070
